# SEMA6B

Organism: Homo sapiens
Source: CM4AI KOLF21J CRISPRi Gene Perturbation Atlas, Harmonizome

Up-regulated genes (256):
ACSM4 ADAM29 ALOX15B AMPD1 ANKFN1 ANKRD33 ART1 ASB9 ASCL3 ASPA ATAT1 ATOH8 ATP13A4 ATP2B3 ATP6V0A2 B4GALNT1 BAG2 BAIAP2L2 BARX1 BHLHA9 BIN2 C11orf58 C1orf35 C3AR1 C3orf22
C5orf46 C5orf58 C6orf118 C9 CACNA1S CAGE1 CALCB CAPN6 CATSPERZ CBX5 CCDC13 CCDC194 CCNA2 CCNI2 CD27 CDC37 CDH22 CEACAM20 CEACAM8 CERS6 CFAP276 CFAP54 CFAP97D2 CFL1 CHPF2
CHRDL2 CIB4 CKB CLEC19A CNGB1 COMMD1 COX6C CPO CTAGE15 CTSS CXCR6 DAD1 DARS1 DAXX DCUN1D5 DEFB131A DEPDC5 DEPP1 DGKB DNAJC7 DPP7 DRD1 DYTN EDN2 EEF1D
EMC1 ENPP4 EPHB3 ERAP2 EVPLL EXOC1L FAM90A12 FAM9B FGF9 FOXG1 FZD1 GALNT15 GATA1 GCNT3 GFUS GJB4 GLB1 GLIPR1L2 GLT1D1 GNG8 GPR151 GRM2 GSTO1 GTF2A1L H1-6
H3-3B HAVCR1 HCRTR1 HENMT1 HHLA2 HPR IDS IL16 IL36R IL40 INO80B ISCA2 JCHAIN KCNE4 KCNJ10 KCNJ16 KCNV2 KIAA2012 KLC3 KLRK1 KRT15 LBHD1 LMLN LMX1A LOC124902436
LRAT LRRC37A LRRC46 LRRC56 LY6G6D LYG2 MAJIN MANSC1 MARCHF2 MEP1A MGAT4D MIA MILR1 MNX1 MOS MSR1 MUCL1 MUSTN1 MYF5 MYO1A NDUFB11 NDUFB3 NPPC NRAP NUTM2D
OAZ1 OIT3 OR10A2 OR51M1 OR6C75 PAIP2B PAQR3 PCDHAC2 PCDHGB3 PDIA2 PERP PFDN4 PFKFB1 PIGF PKD2L1 PLAAT2 PLB1 PNMA8C POU3F2 PRELP PRG3 PRPF3 PRR18 PRR23A PSMA3
PTGES3 PTP4A1 PTPN11 PTTG1 PYROXD2 RAB11FIP4 RAB5B RLN3 RNF215 RPL11 RPL12 RPL15 RPL21 RPL27A RPL32 RPL5 RPS14 RPS23 RPS24 RPS25 RPS26 RSPRY1 RTP2 SAP18 SCNN1G
SEC61G SEPTIN8 SERBP1 SERPINB3 SH2B3 SLC25A45 SLC6A12 SLURP2 SLX1B SMARCA5 SNAPC3 SPAG8 SPATA22 SPDEF SRARP SREK1 SRP19 SSTR5 STMP1 STOML2 STX8 STYK1 SUB1 SYCP2 TAS2R50
TEX38 TFAM TFAP2D TFPI TGM1 TMEM147 TMEM14C TMPRSS12 TMSB10 TNS4 TOMM6 TPSD1 TRIM15 TRPM4 TSPAN1 TUBA3D TYW5 UGGT1 UNG UPP1 USP1 VAT1L WFDC11 WFDC9 WNT10B
YWHAZ ZACN ZEB2 ZNF415 ZNF550 ZNF777
